CPC015 A549 24H-androsta-1,4-dien-3,17-dione-10.0
Homo sapiens, Enrichr library LINCS L1000 Chem Pert

Set type: genes differentially expressed after treatment with a drug or compound
Resource: https://clue.io/

Up-regulated or higher (25):
- ARL6IP4 (ARF like GTPase 6 interacting protein 4)
- CLDN7 (claudin 7)
- UTP25 (UTP25 small subunit processome component)
- CSNK1A1 (casein kinase 1 alpha 1)
- CAPN1 (calpain 1)
- DNAH9 (dynein axonemal heavy chain 9)
- VIPAS39 (VPS33B interacting protein, apical-basolateral polarity regulator, spe-39 homolog)
- NYX (nyctalopin)
- AP3S2 (adaptor related protein complex 3 subunit sigma 2)
- ARID5B (AT-rich interaction domain 5B)
- BCAT1 (branched chain amino acid transaminase 1)
- MYLK (myosin light chain kinase)
- TRPV6 (transient receptor potential cation channel subfamily V member 6)
- COCH (cochlin)
- NTRK2 (neurotrophic receptor tyrosine kinase 2)
- C1orf54 (chromosome 1 open reading frame 54)
- CASP10 (caspase 10)
- CD40 (CD40 molecule)
- ABHD2 (abhydrolase domain containing 2, acylglycerol lipase)
- OTOF (otoferlin)
- CASP6 (caspase 6)
- ATP2B4 (ATPase plasma membrane Ca2+ transporting 4)
- APEH (acylaminoacyl-peptide hydrolase)
- PLS1 (plastin 1)
- ATXN7L1 (ataxin 7 like 1)

Down-regulated or lower (60):
MLN TADA3 ZNF329 GNG12 ANK2 IL22RA1 DNASE2 ZSCAN5A BNIP3 CTNNAL1 CYLD SUB1 ABR ITGA2B TMCO1 OPLAH ANK1 APBA1 KBTBD2 CFLAR KYAT3 UBE3C DLEC1 CCNB1 ZSCAN2
WASHC4 NTRK2 CASP2 IL17RC MRM1 ZXDC APMAP DOCK6 ZXDB EPOR IL15 IPO9 C6orf62 IL13RA1 ITCH C1orf35 XPNPEP2 CD7 NSUN6 TOX TRPM3 CTSD IKBKB ZWILCH EYA2
BTD HDC CCHCR1 H2BC8 LHCGR DMWD KAZALD1 ZSWIM1 NR4A3 CHD5
